Organism: Homo sapiens
Source: Harmonizome dataset Carcinogenome Chemical Perturbation Carcinogenicity Signatures
Set type: small molecule perturbation
Association: gene-small molecule perturbation associations by differential expression of gene following small molecule perturbation
Measurement: gene expression by L1000 assay

Increased expression (15):
SMIM40, RNF5, TBCB, MARCKSL1, PMM2, DXO, MAPKAPK3, MYL9, CMTR1, IFT52, ADRA2A, SMCO4, ABHD4, HERC5, SNRPC

Decreased expression (30):
MT1X, TUBB6, GOLT1B, MAFF, EIF5, TM9SF3, S100P, RECQL, CSRP2, DIPK1A, MT1E, TFRC, MT1F, MT1H, MT1G, MT2A, LAPTM4A, MT-ND5, CXADR, ALDH1A1, INTS13, KRT7, ATG2B, NMRK1, CDC42BPB,
BCAP29, CLEC2D, CYBRD1, PLS1, TIRAP

Gene list: CRCGN015_HEPG2_48H:D16
n-butyl chloride 102.99 um perturbation at 48 h in HEPG2 (Carcinogenome)
